Organism: Homo sapiens
Source: Enrichr library LINCS L1000 Chem Pert
Set type: genes differentially expressed after treatment with a drug or compound
Resource: https://clue.io/

Up-regulated or higher (164):
AASS, ACTG1, ADH5, AGGF1, AHNAK, AK2, AKR1B1, ALDH3A1, ALDOB, AMT, AMZ2, ANKRA2, ANKRD12, AP1M2, AP2S1, APBB2, APEH, APOE, AQP1, ARHGAP19, ARHGAP22, ARHGAP28, ARHGEF15, ARHGEF3, ARID5B,
ARPC2, ASXL2, ATP11A, ATP1A1, ATP5F1D, AZGP1P1, B3GALT1, BATF, BAX, BBS4, BCLAF1, BCR, BGN, BLTP1, BNC2, BSPRY, BTN2A2, C11ORF48, C5, CACNG4, CACNG5, CACYBP, CAPRIN1, CAPZA2, CARMIL1,
CBFA2T2, CCDC106, CCHCR1, CCKAR, CCL25, CCR9, CD44, CD81, CD86, CD8A, CDC40, CDHR1, CEP68, CEP76, CEP83, CFH, CHRNA9, CLDN7, CLN3, CLN8, CLU, CNMD, CNPPD1, CNPY2, CNTN1,
COL10A1, COL1A1, COPZ2, CRBN, CREB1, CYLD, DBNDD1, DCUN1D4, DDB1, DDX18, DERA, DGCR11, DICER1, DLGAP4, DNAI2, DNASE1L1, DSG2, DTL, DTNB, EMC7, ENSA, EP300, EPS8L1, ERGIC3, ERLIN1,
ESR1, FAM149B1, FN1, FOXC2, GAS2, GDI2, GJB5, GPC1, GPR22, GPR37, GULP1, HDC, HEBP1, HEMK1, HLA-C, HLF, HLTF, HNF4G, HNRNPAB, HOMER2, HOXA11, HSP90B1, HSPG2, HSPH1, IFNGR1,
IGHM, ITPR1, JPT2, KIRREL1, KLHL21, LAP3, LOXL3, LST1, MBNL2, MELK, MIA2, MPIG6B, NOTCH1, NREP, NUP214, NUSAP1, PAPPA2, PHGDH, PHKB, PLCE1, PMM2, POLD4, PPCDC, PTK2B, RBMX,
REG1CP, SH3BP5, SMC1A, SORBS3, SYK, SYNGR3, SZRD1, TMEM258, UBQLN2, VAV3, VWA7, XPNPEP2, XYLB, ZNF586

Down-regulated or lower (45):
DUSP7, BAIAP3, CRYZ, CPSF7, AP3S2, CA4, CHL1, NTRK2, OXCT1, AURKA, GGA1, PPIA, PLEKHH3, HSPA1A, BHMT2, TMCO1, CLPTM1, MTCL1, BBS7, COPB2, GDPD5, DDX47, CTTN, PDE4DIP, DPF2,
RECK, ZSCAN2, SKIC2, ANKRD2, ARMH3, LPGAT1, BLOC1S1, TP53BP1, ITPK1, DDX3X, EYA2, B4GALT3, TEAD3, MAPKAPK2, BLNK, HDAC6, PLCB3, HESX1, AOAH, NUS1P3

Gene set: CPC007 HT29 6H-t5323840-10.0
